Gene list: sulfamethoxypyridazine-3409
Species: Homo sapiens
Database: Harmonizome dataset CMAP Signatures of Differentially Expressed Genes for Small Molecules
Set type: small molecule perturbation
Association: gene-small molecule associations by differential expression of gene following small molecule perturbation
Measurement: gene expression by microarray

Increased expression (99):
- MDM2 (MDM2 proto-oncogene)
- SUGP1 (SURP and G-patch domain containing 1)
- CTNS (cystinosin, lysosomal cystine transporter)
- RRAGD (Ras related GTP binding D)
- CCDC57 (coiled-coil domain containing 57)
- MXD3 (MAX dimerization protein 3)
- PECAM1 (platelet and endothelial cell adhesion molecule 1)
- SLC35E2A (solute carrier family 35 member E2A (pseudogene))
- ZNF16 (zinc finger protein 16)
- ZBTB48 (zinc finger and BTB domain containing 48)
- RNF19A (ring finger protein 19A, RBR E3 ubiquitin protein ligase)
- EHMT2 (euchromatic histone lysine methyltransferase 2)
- KCNH2 (potassium voltage-gated channel subfamily H member 2)
- C5 (complement C5)
- LLPH (LLP homolog, long-term synaptic facilitation factor)
- CDC25A (cell division cycle 25A)
- LHX6 (LIM homeobox 6)
- ZFP36L1 (ZFP36 like 1 zinc finger CCCH-type)
- AKR1C1 (aldo-keto reductase family 1 member C1)
- BTN3A1 (butyrophilin subfamily 3 member A1)
- SLC22A14 (solute carrier family 22 member 14)
- STOML1 (stomatin like 1)
- SCG2 (secretogranin II)
- GRB7 (growth factor receptor bound protein 7)
- HBS1L (HBS1 like translational GTPase)
- PCDHA6 (protocadherin alpha 6)
- DNAH17 (dynein axonemal heavy chain 17)
- SETD1A (SET domain containing 1A, histone lysine methyltransferase)
- CAMK2G (calcium/calmodulin dependent protein kinase II gamma)
- NUMA1 (nuclear mitotic apparatus protein 1)
- LAMC2 (laminin subunit gamma 2)
- SLC7A2 (solute carrier family 7 member 2)
- PLAC1 (placenta associated 1)
- USP48 (ubiquitin specific peptidase 48)
- KHK (ketohexokinase)
- MOSPD3 (motile sperm domain containing 3)
- PGBD5 (piggyBac transposable element derived 5)
- DOK2 (docking protein 2)
- CRTC1 (CREB regulated transcription coactivator 1)
- E2F4 (E2F transcription factor 4)
- INCENP (inner centromere protein)
- C19orf73 (chromosome 19 open reading frame 73)
- ACADS (acyl-CoA dehydrogenase short chain)
- KITLG (KIT ligand)
- RNF19B (ring finger protein 19B)
- ITPR1 (inositol 1,4,5-trisphosphate receptor type 1)
- ONECUT2 (one cut homeobox 2)
- HYI (hydroxypyruvate isomerase (putative))
- OR12D2 (olfactory receptor family 12 subfamily D member 2)
- ACP3 (acid phosphatase 3)
- PHF3 (PHD finger protein 3)
- RAB3A (RAB3A, member RAS oncogene family)
- ZNF444 (zinc finger protein 444)
- CACNA1I (calcium voltage-gated channel subunit alpha1 I)
- PACS1 (phosphofurin acidic cluster sorting protein 1)
- GLRX3 (glutaredoxin 3)
- ATP2A3 (ATPase sarcoplasmic/endoplasmic reticulum Ca2+ transporting 3)
- SURF1 (SURF1 cytochrome c oxidase assembly factor)
- IRF8 (interferon regulatory factor 8)
- KLHL25 (kelch like family member 25)
- PLCB1 (phospholipase C beta 1)
- GREB1L (GREB1 like retinoic acid receptor coactivator)
- ADARB1 (adenosine deaminase RNA specific B1)
- PLAUR (plasminogen activator, urokinase receptor)
- DIAPH1 (diaphanous related formin 1)
- TRIO (trio Rho guanine nucleotide exchange factor)
- MUC3B (mucin 3B, cell surface associated)
- MFAP2 (microfibril associated protein 2)
- VPS13D (vacuolar protein sorting 13 homolog D)
- TBX19 (T-box transcription factor 19)
- LMNA (lamin A/C)
- MICOS10P1 (MICOS10 pseudogene 1)
- SHANK2 (SH3 and multiple ankyrin repeat domains 2)
- KDM8 (lysine demethylase 8 (putative))
- CCL27 (C-C motif chemokine ligand 27)
- GPATCH4 (G-patch domain containing 4 (gene/pseudogene))
- APBB2 (amyloid beta precursor protein binding family B member 2)
- SPINK4 (serine peptidase inhibitor Kazal type 4)
- ARHGDIA (Rho GDP dissociation inhibitor alpha)
- ZER1 (zyg-11 related cell cycle regulator)
- PLIN2 (perilipin 2)
- BRF1 (BRF1 general transcription factor IIIB subunit)
- BMP2K (BMP2 inducible kinase)
- MTHFR (methylenetetrahydrofolate reductase)
- PDE1B (phosphodiesterase 1B)
- NOP16 (NOP16 nucleolar protein)
- IFT27 (intraflagellar transport 27)
- TMEM242 (transmembrane protein 242)
- SLC7A8 (solute carrier family 7 member 8)
- SLC4A7 (solute carrier family 4 member 7)
- GALNT12 (polypeptide N-acetylgalactosaminyltransferase 12)
- PIM2 (Pim-2 proto-oncogene, serine/threonine kinase)
- LOC647070
- CCNK (cyclin K)
- MITF (melanocyte inducing transcription factor)
- ELL (elongation factor for RNA polymerase II)
- OGFOD3 (2-oxoglutarate and iron dependent oxygenase domain containing 3)
- COL8A2 (collagen type VIII alpha 2 chain)
- HAND1 (heart and neural crest derivatives expressed 1)

Decreased expression (97):
STK25 ZC3H12A SLC4A1AP TRAPPC14 ARFGAP1 PAFAH1B2 GNL1 EYA2 DYNC2H1 NPY5R NUBPL ANKRD28 AP1S1 TRMT2A GLS2 H2AC14 GTF3C5 F3 TRIM5 HPS6 ZNF675 TRIM66 FAM114A1 BICRA EPB41L5
FZD4 AXIN1 TNS2 YEATS2 IGSF1 VWA1 PGPEP1 ZNF134 CEP97 ERCC4 RBM38 NT5DC3 SRD5A3 PEX26 YJU2 PHC1 PRRG2 FANCE ST3GAL1 LOC257152 AMFR ZNF248 TIMM17B PPT2 NBEAL2
EXOC3 DDX54 SPATA7 CLK1 SRGAP2 ZNF652 HIRA PSME3IP1 KREMEN2 SAYSD1 ERO1A PGP SSBP3 EEF2KMT MAP3K14 CNPY3 GNL3LP1 VPS33A VPS37B BTF3P12 LSM14B C9orf40 LRIG1 SLC20A2 AKT1
LHPP REEP4 EIF5A2 CHKB LRP5 EDEM1 CHST10 QTRT1 AMBRA1 XRCC2 INF2 TRABD HYAL2 WDR76 LYPLA2P1 NAGPA MGC12488 TMEM39B CPSF7 GINS4 CEP85 SOWAHC
